# Arid3A Arid3B Regulated Genes GSE129082 4

Organism: Homo sapiens
Source: Enrichr library RNAseq Automatic GEO Signatures Human
Set type: genes differentially expressed between conditions of a GEO RNA-seq study

Up-regulated or higher (250):
AB019441.29, ABHD15, AC006449.1, AC006449.2, AC037459.4, AC138969.4, ACACB, ACVRL1, ADAMTS15, AFG3L2, AGER, AHDC1, AKAP8, ALDOC, ALG1L9P, ANKRD34A, APOL1, APOL2, APOL3, AQP3, ASPHD1, ATF5, ATOH8, ATP6V0A1, B4GALT1,
BAG3, C1orf198, C21orf58, CAPN12, CBX2, CCDC120, CCDC88C, CCM2L, CCNE1, CDC25A, CDC42SE1, CDCA8, CDKN2C, CELSR2, CELSR3, CFAP45, CFAP73, CHST4, CITED2, COL4A1, COL4A6, COL8A2, COX7A1, CPT1A, CRAMP1,
CSPG4P10, CTA-313A17.3, CYP1A1, CYP26B1, CYP2F2P, CYTH1, DDX11L2, DDX23, DGCR8, DHX58, DUSP3, E2F2, EFNA4, EIF4A3, ELMO2, EP400, EPAS1, EPN3, ERLN, EXOC3L1, FAM110D, FAM32A, FBXW4P1, FGF22, FOXA1,
FOXJ2, FOXS1, FTSJ3, FZD7, GBF1, GID8, GLA, GNL3L, GOLGA2, GOLGA3, GPER1, GPR157, GPR68, GPRC5A, GPRC5B, GTSE1, H2AC18, H2BC11, H2BC21, H4C14, HADHA, HEATR3, HHIPL2, HNRNPUL2-BSCL2, HRCT1,
HS6ST1, HSPA1B, HSPA2, ID1, ID3, IFT46, IGSF3, IGSF9, IL1R2, INCENP, JPT2, KANK2, KCTD10, KDM2A, KHK, KIF2C, KLF15, KNOP1, LIMD1, LOC102724560, LPCAT1, LRG1, LRIG1, LRRC42, LYPD1,
MAGEE1, MAML1, MAP4, MEGF8, MIDEAS, MIPEP, MIR1199, MLEC, MRGPRF, MT-ND5, MTARC1, MTCL2, MYT1L, NACC2, NAV1, NCOA5, NDRG4, NFRKB, NOTCH3, NOVA2, NUP214, NXPH3, OASL, OR2T8, OR7E62P,
OSR2, PCDH12, PDCD6, PEX39, PHF13, PIGG, PIK3C2B, PIP4K2C, PITPNA, PKDCC, PLAGL2, PLCD4, PLCXD1, PNMA1, POLR1A, POLR2A, POLR2D, PPAN-P2RY11, PPFIBP2, PPP1R14BP3, PRCP, PRR12, PSME2, PTPRS, RAB36,
RAB3D, RAB8A, RENBP, RHEBP1, RIMS3, RIN1, RIPK4, RP11-468E2.4, RP11-51F16.9, RP11-552F3.12, RP11-598D12.4, RP11-603B24.2, RP11-613M10.8, RP11-831H9.11, RP4-740C4.5, RXRA, SACK1D, SAP130, SDF2, SEC16A, SERPINF1, SETD1B, SFXN5, SLC25A18, SLC44A4,
SMG6, SOBP, SRCAP, SRPRB, STARD7, STAT3, SURF6, SYP, TCAF2, TCAF2P1, TFAP2C, TFIP11, TLE3, TMBIM6, TMEM139, TMEM164, TMEM41A, TMEM79, TNS2, TNS3, TOB2, TP73, TPBG, TRAPPC14, TRIM25,
TRIM58, TRIM62, TSSK3, TUBBP1, UBAP2L, UHRF1, UNC119B, UNKL, URB1, URB2, VDR, WDR45B, WDR73, WDR88, XKR7, YIPF1, ZCCHC17, ZFHX2, ZFTA, ZHX2, ZMIZ1, ZNF185, ZNF629, ZNFX1, ZSCAN5A

Down-regulated or lower (250):
PSMA2, ARL14EPL, RP11-77H9.1, RARS1, RP11-1035H13.3, NIFK, HAT1, SUB1, HSP90AA1, DRAXIN, SRP72, FARSB, ZNF572, AMD1P4, PSMA1, TSEN15, HIGD1A, RPL23A, CDKN3, C11orf58, NUP35, PHLDA1, TAF1A, UBE2E1, CCNG1,
NIPSNAP3B, RPL7, NSA2, ZFP69B, SYTL5, NOL11, VPS35, LYPLAL1, ADPRM, POPDC3, RP11-734J24.1, PSMC6, GPR87, PAK1IP1, MRPS22, DEPDC4, CCNC, RP5-837I24.1, RPL22L1, CD274, SNRPE, RPL7P1, CPED1, NACA, CYCS,
RIDA, RP11-366M4.11, MAP3K7CL, STEAP1, TMEM126B, PLAC9, POMP, RP11-536C10.3, CXCL8, DHX40P1, GIN1, ESD, SMIM30, TMEM126A, NPM1, AIM2, GLO1, PSMA4, DDX1, SNX2, METTL18, MRPL50, ANXA3, BRIX1, NOS1,
METAP2, AMIGO2, ARL14, SDHAF3, MIX23, INSIG1, AOX1, SBDSP1, ATG9B, FKBP3, OTULINL, BTF3, NME7, OSTC, CTD-2021K4.1, SERPINI1, SNW1, AKAP12, VTA1, AL022067.1, TGDS, SPATA7, MRPL47, RPL23AP42, CGRRF1,
CALR4P, EGR1, PSMD14, RPL17, RP11-29H23.5, TNFSF18, TRMT11, DNAAF4, ZNF22, RP11-321N4.5, SRP9P1, ANKRD1, DCAF13, IGKV1OR-2, EIF2S2, RNASE4, DDX50, RWDD1, METTL5, MRPL39, AMN1, MRPS9, MAD2L1, RP11-756P10.3, KCNRG,
NOC3L, DDIT3, IFT74, RPL7P9, SHLD3, C9orf72, EIF2A, DCDC2, CHMP5, SPATA17, EXOSC9, HMGCS1, CTD-2124B8.2, GIMAP2, ZCRB1, EIF3M, FRMD5, ZNF595, SARNP, TCEAL8, SUMO1, FGF1, LCA5L, ING3, MMADHC,
CCN2, RIPK2, NOP58, TAF9, RPF1, UAP1, DTWD1, UCHL3, RPL36AL, ZNF702P, SMPDL3A, ADK, RABGGTB, RLN2, HDAC2, BZW1P2, UGP2, CCNH, IDI1, OLA1, VBP1, TMEM38B, SRGN, NUDCD1, ATP5PB,
TARS1, MNAT1, PDCD10, SYCP3, CDC26, CCT8, LYRM1, INTS13, HSP90AA6P, C7orf25, ZNF30, TMEM71, TMEM267, CARD16, DNAH14, INSIG2, DCLRE1A, HAUS1, NDUFS4, RFC4, BZW1, SF3B6, TCEA1, GNG10, ZNF57,
PSMA3, DUSP6, GNL2, NAMPTP1, RRM1, RP11-673C5.1, CSE1L, UQCRB, MGST1, SEM1, RTRAF, FIGNL1, TPRKB, CMSS1, SBDS, C4orf33, RPL6, CDH8, COPS4, RPL21, LDHB, MICOS10-NBL1, ASNSD1, RPL7P23, ZNF438,
ATP6V1D, ANAPC10, TMPRSS11E, ZFAND1, CKLF-CMTM1, PEX2, RP11-188C12.2, QPCT, TATDN1, RPS3A, RSL24D1, RPS3AP26, CALM2, BCCIP, CTNNAL1, PRELID3B, MRPL13, LRRC49, NUS1P1, PPA1, GPN3, RUMY3, EXOSC8, RGPD1, RGS4

Study: GSE129082
